isoniazid-1399
Homo sapiens, Harmonizome dataset CMAP Signatures of Differentially Expressed Genes for Small Molecules

Set type: small molecule perturbation
Association: gene-small molecule associations by differential expression of gene following small molecule perturbation
Measurement: gene expression by microarray

Increased expression (99):
- AAAS (aladin WD repeat nucleoporin)
- ANKRD12 (ankyrin repeat domain 12)
- APAF1 (apoptotic peptidase activating factor 1)
- ATRN (attractin)
- BCLAF1 (BCL2 associated transcription factor 1)
- CCPG1 (cell cycle progression 1)
- CD101 (CD101 molecule)
- CDKN2C (cyclin dependent kinase inhibitor 2C)
- CELSR3 (cadherin EGF LAG seven-pass G-type receptor 3)
- CLCN3 (Cl-/H+ antiporter 3)
- CR1 (complement C3b/C4b receptor 1 (Knops blood group))
- CTSS (cathepsin S)
- DDX28 (DEAD-box helicase 28)
- DHX9 (DExH-box helicase 9)
- DYRK2 (dual specificity tyrosine phosphorylation regulated kinase 2)
- EIF4E (eukaryotic translation initiation factor 4E)
- ENPP2 (ectonucleotide pyrophosphatase/phosphodiesterase 2)
- EPB41L3 (erythrocyte membrane protein band 4.1 like 3)
- ERN2 (endoplasmic reticulum to nucleus signaling 2)
- FCN2 (ficolin 2)
- G3BP2 (G3BP stress granule assembly factor 2)
- GIMAP5 (GTPase, IMAP family member 5)
- GOSR1 (golgi SNAP receptor complex member 1)
- GRK6 (G protein-coupled receptor kinase 6)
- H4C3 (H4 clustered histone 3)
- HMGN5 (high mobility group nucleosome binding domain 5)
- IMPACT (impact RWD domain protein)
- INPP4A (inositol polyphosphate-4-phosphatase type I A)
- ITM2B (integral membrane protein 2B)
- IVD (isovaleryl-CoA dehydrogenase)
- KRR1 (KRR1 small subunit processome component)
- KTN1 (kinectin 1)
- LIN7C (lin-7 cell polarity scaffold C)
- LOC202181
- LSM5 (LSM5 homolog, U6 small nuclear RNA and mRNA degradation associated)
- LY75 (lymphocyte antigen 75)
- MACROH2A1 (macroH2A.1 histone)
- MAGOHB (mago homolog B, exon junction complex subunit)
- MARS1 (methionyl-tRNA synthetase 1)
- MBNL1 (muscleblind like splicing regulator 1)
- MED13L (mediator complex subunit 13L)
- MEX3C (mex-3 RNA binding family member C)
- MFN1 (mitofusin 1)
- MT1HL1 (metallothionein 1H like 1)
- MTM1 (myotubularin 1)
- MYO1C (myosin IC)
- NAA50 (N-alpha-acetyltransferase 50, NatE catalytic subunit)
- NAP1L1 (nucleosome assembly protein 1 like 1)
- NDRG2 (NDRG family member 2)
- NELL2 (neural EGFL like 2)
- NFAT5 (nuclear factor of activated T cells 5)
- NIPBL (NIPBL cohesin loading factor)
- P2RX5 (purinergic receptor P2X 5)
- PEX3 (peroxisomal biogenesis factor 3)
- PGRMC2 (progesterone receptor membrane component 2)
- PHF2 (PHD finger protein 2)
- PLCD1 (phospholipase C delta 1)
- POLR2J4 (RNA polymerase II subunit J4 (pseudogene))
- PPM1B (protein phosphatase, Mg2+/Mn2+ dependent 1B)
- PRIM2 (DNA primase subunit 2)
- PRP4K (pre-mRNA processing factor kinase PRP4K)
- PRRC2C (proline rich coiled-coil 2C)
- PTP4A1 (protein tyrosine phosphatase 4A1)
- PTX3 (pentraxin 3)
- RARS1 (arginyl-tRNA synthetase 1)
- RECQL4 (RecQ like helicase 4)
- RHOD (ras homolog family member D)
- RHPN1-AS1 (RHPN1 antisense RNA 1)
- RNF10 (ring finger protein 10)
- RPL38 (ribosomal protein L38)
- RPS6KB1 (ribosomal protein S6 kinase B1)
- SDHAF3 (succinate dehydrogenase complex assembly factor 3)
- SENP6 (SUMO specific peptidase 6)
- SLC16A7 (solute carrier family 16 member 7)
- SLC25A44 (solute carrier family 25 member 44)
- SLC4A7 (solute carrier family 4 member 7)
- SMC5 (structural maintenance of chromosomes 5)
- SP3 (Sp3 transcription factor)
- STAM2 (signal transducing adaptor molecule 2)
- SUGP1 (SURP and G-patch domain containing 1)
- SUMO1 (small ubiquitin like modifier 1)
- TBC1D5 (TBC1 domain family member 5)
- TMEM127 (transmembrane protein 127)
- TMT1A (thiol methyltransferase 1A)
- TOPORS (TOP1 binding arginine/serine rich protein, E3 ubiquitin ligase)
- TPMT (thiopurine S-methyltransferase)
- TPR (translocated promoter region, nuclear basket protein)
- TPT1 (tumor protein, translationally-controlled 1)
- TSSC4 (tumor suppressing subtransferable candidate 4)
- VEZF1 (vascular endothelial zinc finger 1)
- VWA5A (von Willebrand factor A domain containing 5A)
- YES1 (YES proto-oncogene 1, Src family tyrosine kinase)
- YIPF6 (Yip1 domain family member 6)
- ZBED1 (zinc finger BED-type containing 1)
- ZKSCAN4 (zinc finger with KRAB and SCAN domains 4)
- ZNF468 (zinc finger protein 468)
- ZNF552 (zinc finger protein 552)
- ZNF609 (zinc finger protein 609)
- ZNF747 (zinc finger protein 747)

Decreased expression (100):
ATP8B1, SCN10A, KIZ, CLDND1, SELP, COX6A2, DYNC1LI1, DNAJC12, CER1, ECM1, SLC10A1, KCNS1, HMGN3, ASAP1-IT1, GATC, DECR2, AXIN1, B3GNT1, JMJD4, MED9, ZNRD2, VPS39, AATF, ACVR2A, MAPK10,
MTERF4, ZNF274, HIVEP3, CHRNA2, INO80D, ARHGAP10, APOD, ZNF189, ERCC8, IRF7, TIAM2, STN1, CDK7, SCAMP5, C11orf68, ADTRP, SLC35H1, ZDHHC4, DOK3, URGCP, BTNL3, CLTCL1, GDE1, SLC50A1, GPR27,
LMTK1, TMED3, PCDHGB5, LRP3, SDF2L1, SLC17A9, HLA-DRB1, NXPH3, XDH, CEP70, ORC3, UBE2NL, ADAM15, FANCC, BOLA1, GDF9, SCN1B, RPS4Y1, OSGEP, TTPAL, H2AC25, NAT9, SEMA4A, CTNNAL1, CDK2AP2,
PIGR, IL2RB, ECHDC1, NRBP1, NRGN, TPST2, COMMD10, ZNF140, OR1D2, CETN1, TESK2, CRIPT, NUBP2, TMPRSS6, QTRT2, P2RY6, ARMCX5, STAU2, CRYBB2P1, CLDN15, WASHC3, KIFC1, ADRB2, SH3GL1, ABCC5
